# Progesterone-11.3 mg/kg in Corn Oil-Rat-Liver-5d

Organism: Rattus norvegicus
Source: Enrichr library DrugMatrix
Set type: genes differentially expressed in rat or human cells and tissues after a compound
Resource: https://ntp.niehs.nih.gov/drugmatrix/

Up-regulated or higher (316):
Aadac, Acox2, Acsl4, Acsm2, Actr10, Acy1, Acyp1, Adi1, Adora3, Adtrp, Afg3l2, Auh, Aifm1, Akr1c14, Akr1d1, Akr7a3, Alb, Ammecr1l, Ankrd13c, Aox1, Apoa1, Apoa2, Apoa5, Arl8b, Atp5f1a,
Atp5mc3, Atp5pb, Avpr1a, Banf1, Bcap31, Bet1, Bkgd, Bri3, Bsg, Btf3, Bzw1, C1h19orf12, C1qbp, Carhsp1, Ccl6, Ccz1, Cdc42, Cdc50a, Cdo1, Ceacam1, Cebpa, Cept1, CES5, Chchd3, Chka,
Churc1, Cisd1, Clpx, Cltc, Cmpk1, Cops9, Cox7a2l, Cp, Creld2, Crot, Cth, Cycs, Cyp2a2, Cyp2c22, Cyp2c6, Ddc, Decr1, Dennd5a, Depp1, Dhtkd1, Dnaja2, Dpyd, Dram2, Dusp7, Dync1i2,
Ebpl, Ei24, Enpep, Ephx1, Esd, Farsb, Fetub, Fkbp11, Fmo5, Fth1, G0s2, G6pc1, Gadd45gip1, Gars1, Gbe1, Gc, Gck, Gckr, Gdi2, Gfm1, Ggh, Gjb1, Glod5, Glyatl2, Golga7,
Grpel1, Gsta2, Gstm1, Gsta3, Gstt3, Gtf2h5, Hacd2, Hacl1, Hadh, Havcr1, HIAT1, Hibadh, Hmgn1, Hnrnpf, Hnrnpk, Hnrnpm, Hprt1, Hsbp1, HSD3B, Hspe1, Immt, Inpp5b, Itih3, Kmo, Krt15, Kynu,
Lamtor2, Lhpp, LOC120101643, LOC120102456, LOC685548, Lrp11, Lypla2, Lyplal1, Mal2, Marchf6, Mbl1, Mdh2, Mgmt, Micos10, Mif, Mmp2, Mpc1, Mrpl15, Mrpl18, Mrpl41, Mrps12, Mrps16, Mrps30, Mrps35, Mrps7,
Mtch2, Naxd, Ndufa5, Ndufb11, Ndufb5, Nfe2l2, Nipsnap1, Nipsnap3a, Nit2, Nme1, Nme2, Nnt, Npm1, Nptxr, Nqo1, Nr1h4, Nrep, Nudt4, Orm1, Osgin1, P4hb, Pabir1, Pacc1, Park7, Pawr,
Pcbp1, Pck1, Pdia3, Pecr, Pemt, Perp, Pfdn5, Pgam1, Pgk1, Pgrmc1, Plaat3, Plbd2, Plpbp, Pnrc1, Pnrc2, Pon1, Pon2, Ppa1, Ppp1cb, Prdx1, Psma1, Psma2, Psma4, Psma5, Psma6,
Psmb10, Psmc1, Psmd3, Psme1, Psme2, Ptcd3, Pyroxd2, Rab5if, Rad23b, Ran, Rbbp7, Rbis, Rbm39, Rbp1, Rcbtb2, Reep6, RGD1561181, RGD1563521, RGD1564906, Rheb, Rnase4, Rnasek, Rnf128, Rnf130, Rnf5,
Rnls, Rpl10a, Rpl12, Rpl23, Rpl32, Rpl6, Rps10, Rps11, Rps17, Rps19, Rps20, Rps6, Rps8, Rpsa, Sccpdh, Scn4a, Scp2, Sdhd, Sec11a, Sec11c, Selenof, Selenop, Selenow, Sephs2, Serpina10,
Serpina3c, Serpina3n, Serpind1, Shfl, Slc37a4, Slc40a1, Snrpel1, Snw1, Snx3, Socs2, Sod1, Sod2, Spp2, Srd5a1, Srsf5, Ssna1, Ssr2, Ssx2ip, St3gal6, Stard7, Sub1, SULT1C1, Sult1e1, Sult2a1, Tacr1,
Tars1, Tbca, Tceal8, Tgfbr1, Timm10, Timm23, Timm8a1, Tm4sf4, Tmed2, Tmed9, Tmem11, Tmem183a, Tmem205, Tnfrsf9, Tram1, Trappc13, Trim5, Tsen34, Tsku, Tspan12, Tubb4b, Txn1, Uba2, Ube2v2, Ubl3,
Ugdh, Ugp2, Upb1, Uqcrc2, Usp5, Vdac2, Vdac3, Vegfa, Vps29, Xylb, Yipf5, Zfand6, Zfp598, Zfyve21, Znrf1

Down-regulated or lower (284):
Naxe Plg Fabp1 Mtarc2 Dapk1 Psmc2 Psme4 Ip6k1 Ppcs Tmem14c Nr1h3 Eef2 Jun Idi1 Kmt2b Insig2 Sptbn1 Slc25a25 Prph Hsd17b2 Mag Abi1 Etfb Dnase1l3 Alad
Retsat Ldhal1 Tmem223 Rab17 Mgat1 H1f0 Tollip Mrps5 Khk Slc7a9 Nr1h2 C4bpa Ece1 Tln2 Asic3 Adra2b Itm2c Pxmp2 Phlda3 Ang Gamt Sdhb Gk Gda Rbm8a
Cmbl Hadhb Tst F10 Btg2 Acaa1b Rdh16 Cib2 Uso1 Sar1b Katnbl1 Wfdc2 Tmem147 Cd36 Anxa1 Hsd17b6 Slpi LOC100125365 Serpini2 Myd88 Vamp4 Bach1 Fcna Tpsb2 Urah
Napa Prkd3 Fbxw5 Pmpca Mvd Hpn Polr2i Hspa8 Adh1c Cxcl12 Stac3 Clpp Fads2 Myh9 Rab29 Ehhadh Asgr2 Usp3 Vtn Sdc2 Ier2 Csad Pitpnb Ghdc Ebp
RT1-Da Pmvk Eif4a1 Zfp36l1 Slc22a1 Ibsp Apoe Plpp3 Isca2 Ca3 Bnip3l Mst1 Acss2 Smad5 Urod Pttg1ip Eef1b2 Cox7b Amfr Prodh2 Eif2s1 Aadat Tyrobp Mmp14 Cyp1a2
Crat Atp5f1c Pts Fam120a Cpt1a Vps51 Anapc11 Acads Scarb1 Acadl Hsd17b10 Puf60 Chpt1 Shmt2 Fh Cisd3 Copz1 Nsdhl Mpp1 Copb2 Ap2m1 Nherf1 Alas2 Cyp17a1 Prg2
Psmc4 Cpn1 Slc25a10 Fbp1 Abcb11 Dexi Fads1 Serpina11 Ctdsp1 Ftcd C18h18orf32 Apoc1 Sert1 Lman1 Cldn3 Dnajc3 Fabp7 F5 Rarres2 Acsl1 Ctsh Azgp1 Acp2 Hmga2 Slc22a7
Fahd2a Mvk Lipc Hspa5 Cyp3a18 Gadd45a Mgat4b Tmem176a A2m Cyp2c11 Cd302 Baat Gpat4 Atp5mc2 Sult1a1 Sparc Pah Prdx2 Mat1a Tmem150a Sumo3 Lcat Uox Abcc6 Rps15
Tat Wbp1l Jade1 Mgst1 Bola1 Gnmt Psmb4 Msrb1 Serping1 Cyb5a Lamtor1 Pklr Slc22a18 Gusb C9 Rida Dus1l Dek Cyp2e1 LOC302085 Dgat2 Mtarc1 Pigr Atf3 Cavin3
Ces1c Hao2 Cdv3l1 Stat3 Lypla1 Acta2 Fgb Vkorc1 Dhrs1 Psmd4 Map2k5 Cpa1 Cuta C1qa Pgap6 Lrp1 Hp Hrg Col18a1 Acat1 Tmcc2 Slc27a2 Acadvl Hand1 Slco2b1
Furin Glul Csrp1 Comt Cd74 Cxcl1 Canx S100a9 Tmem97 C3 Echs1 Pxmp4 Msmo1 Ndufa3 Ndufb8 Notch2 Ldha Cpb2 Slc10a1 Oaf Mlycd Cox5a Slc38a2 Acox1 Psmb3
Dio1 Cyp4f6 Fcgrt Adipor2 RGD1565157 Serpina3m Cfi Stat2 Itih4
